GAA
Homo sapiens, Harmonizome dataset LINCS L1000 CMAP CRISPR Knockout Consensus Signatures

glucosidase, alpha; acid. This gene encodes acid alpha-glucosidase, which is essential for the degradation of glycogen to glucose in lysosomes. Different forms of acid alpha-glucosidase are obtained by proteolytic processing. Defects in this gene are the cause of glycogen storage disease II, also known as Pompe's disease, which is an autosomal recessive disorder with a broad clinical spectrum. Three transcript variants encoding the same protein have been found for this gene. [provided by RefSeq, Jul 2008] (NCBI Entrez Gene Database, 2548)

Link: https://ncbi.nlm.nih.gov/gene/2548
Set type: gene perturbation
Association: gene-gene associations by differential expression of gene A following perturbation of gene B
Measurement: gene expression by L1000 assay

Increased expression (249):
LTF, SNCA, CSTA, HBD, CXCR4, S100A12, DEFA4, MNDA, LGALS13, ELANE, LCN2, ANXA3, MS4A3, FST, ARG1, POU2AF1, RNASE2, BPI, PRKCB, CEACAM8, CLC, MMP9, FCN1, RNASE3, CST7,
SELL, RGS4, LEF1, IL2RG, CTSG, LYZ, CAMP, IFITM3, ALOX5, NTS, TMEM158, NUSAP1, HBB, MMP8, ASNS, GCA, TSPAN8, MPO, APOBEC3B, MGAM, IFITM1, LSM5, RUBCNL, AHSP, PRKCQ,
AZU1, TCN1, MT1HL1, SLC4A1, POLR2I, ATP8B1, CCNA2, ALAS2, PLN, HLA-DOB, ACAT2, MT1E, S100P, IFITM2, PLCB1, ADAM19, ALCAM, MAGEA3, MT1H, CD200, JCHAIN, BCL2A1, CD48, CRELD2, RETN,
NME4, BCL11A, MT1F, S100A8, SPINK5, TSPYL5, HIRA, TESC, CAPN3, ZNF274, PTK2, FPR1, C7, POLE2, S100A9, TTN, CKAP4, PRG2, PRTN3, ANP32E, CCNB2, DHCR7, FAM171A1, SLC15A2, DDX11,
PGLYRP1, SLN, DNMT3A, NIBAN1, ZNF652, NMU, PCP4, P3H2, FABP6, DKK3, MRPL40, RPS4Y1, THYN1, C5AR1, CEMIP, MT1G, ST3GAL6, C2CD2, CST3, TLR4, RPL26L1, DNAJC7, MCM2, RELN, MS4A1,
LDB3, CIT, YKT6, SLC37A4, FGF13, MT2A, ADISSP, HMGB2, DMD, JAG1, ARID4A, LMNB1, KIF20A, CD74, GALNT6, GSDME, SET, FGR, TYRP1, H1-10, PDIA3, MRPL23, MICAL2, AARS1, MARCKSL1,
ADSL, ZNF106, ADRA2A, EXT1, SIRPA, TIMM9, COL4A3, UTP14A, HMBS, PLBD1, HLA-DRA, CPVL, SNRPB2, ZBTB16, TAF7, SLC25A37, IDI1, NPIPB3, PLK1, PRAME, HP, ANO10, VANGL1, FCGR2B, TRIM44,
TYRO3, SRGN, TENT5C, PHB2, SIRT3, EMP3, IDE, PHACTR1, RBFOX1, TRMT2B, RNASET2, BANK1, CDCA4, SLC5A6, LRRC37A3, NR2F2, LAMP5, COL4A5, PAX5, OCRL, PSIP1, GUCY2C, CPOX, CLEC5A, RPS6KA2,
ACTA1, CHST2, KRT2, NREP, RAPSN, NRGN, P2RY13, RPL36, PSAT1, TCL1A, HAL, SLC1A4, LAPTM5, ANXA6, EPAS1, TPM4, SMPX, FCGR3B, PRR7, KIF5B, RCN2, CORO1A, NFIL3, YME1L1, LYPD1,
EIF3M, CPA3, MSRB2, GUSBP3, PSMD10, SORL1, SLC7A1, ERC1, CETN2, NUDT4, NDUFA7, CXCL12, MAPKAPK2, MCM6, S100B, CARMIL1, CDC45, PLIN3, CYC1, CLEC7A, PRKCA, CFP, CTNNBIP1, PRR11

Decreased expression (250):
FTH1, MAP7, EFNA1, AKR1C2, COL15A1, TMEM176B, HSPA1A, CLU, ADIRF, AKR1C1, TCIM, IFIT1, TTC39A, PTN, EFHD1, MXRA5, SERPING1, TSPAN13, CD44, SLC39A14, ABCC3, ADAMTS5, GCH1, CAST, OSR2,
CAMK2N1, TSC22D1, SLC39A6, ABCG2, AKR1C3, TBX3, DSP, PCDH17, VAV3, CXCL10, ID2, SFRP4, CCL8, NRCAM, SERPINB6, AKR1B10, RGS16, PBX3, PRDX1, S100A10, IQGAP2, TWIST1, INA, MYOF, TAX1BP3,
NOTCH1, CRYBG1, CXCL2, GPX3, CPM, ACADVL, RHOBTB3, PIEZO2, PLXNB2, SIK1, PALLD, CA12, LEPROTL1, CDKN1A, NRIP1, MFHAS1, RSAD2, RBPMS, GAA, LMNA, GREM1, SARAF, AKR7A2, TMSB15A, PTGER4,
COMP, SMPDL3A, CD14, PDGFD, ETNK1, ASS1, MYO6, TNFRSF10B, CCNG2, ZNF395, PDK4, NPC1, CDH1, BAALC, HNMT, C1S, CRABP2, C3, CLEC3B, FBP1, STC1, SERPINI1, SERPINA5, CRISPLD2, BHMT2,
ZNF423, ESR1, PROM1, VWF, OLFML2A, CTSZ, GAS1, VPS4B, XPO7, VCAM1, CLGN, EPS8L2, ABAT, CTSL, GBP2, LCP1, LIMA1, DEPP1, FBLN1, ENPP2, SCNN1A, NAT1, THSD7A, MUC4, COL14A1,
MPPED2, GOLPH3, ADCY9, RTN2, PBK, AMIGO2, PLAAT4, CCL2, SPINT2, BRD2, STX4, TNFSF10, PCSK1, RGCC, DAB2, ELK3, DDX3X, MET, KCNK3, SDC4, PHLDA2, SPP1, LPCAT1, RARRES2, PER2,
TES, MIR22HG, FIS1, BAG2, TNS3, MYO1B, GAS6, SCGB2A2, IGF1R, GATA2, LGALS3BP, GLOD4, SLIT2, LGALS9, HMGCS2, ATF3, PCK1, MX1, KLF6, CYB5A, GEM, FOXD1, JUP, JMJD6, FBN2,
CHGB, JAM2, VAMP8, CCN2, CGA, EPB41L3, SPARCL1, TAP1, CD34, NCK1, PLVAP, TDO2, EMP1, SFN, RABAC1, MAN1C1, ALDH1A1, SEPTIN11, IFI6, TPD52, S100A14, HSD11B1, CXCL3, IFIH1, KCTD5,
ACKR3, CANT1, PLAAT3, PDGFRL, KANK2, AZGP1, MMP2, CLDN4, TNFRSF21, CYP2C8, KIF13B, HSPA4L, GALNT7, PTPRE, FGF9, CYP26B1, WASL, FABP4, FAM110B, GNG11, MBL2, COL11A1, TIMM22, SLC75A1, KRT8,
DNAJC12, UBL3, TIMP2, SMAD7, CPT1A, NR0B1, SLC39A8, RAB9A, INSM1, ALPP, CDO1, ANGPTL4, PEG10, DRAM1, ZCCHC2, NVL, APLP2, DPP4, CLCA4, PRL, SPRED2, PANX1, NR1H3, DST, LEPROT
